Set: LJP006 HEPG2 24H-PI-103-10
Species: Homo sapiens
Database: Enrichr library LINCS L1000 Chem Pert
Set type: genes differentially expressed after treatment with a drug or compound
Resource: https://clue.io/

Up-regulated or higher (72):
AGTR1, ALCAM, ALDH5A1, APOC1, APOE, ARID5B, ASAP2, BCL6, BDH1, CAMK2N1, CCN2, CD44, CELF2, CES1, CST1, DAB2, DST, ERBB3, F5, FGG, FOXN3, FOXO4, FXR1, GAB2, GOLGA8A,
GOLGA8B, GULP1, GUSBP3, HDAC9, IDS, IGBP1, IMPDH2, IRS1, IRS2, JMJD1C, LCN2, LGALS8, MAFF, MAN2A1, MEF2C, MME, MPDZ, MVP, NPDC1, NPIPB3, NR1D2, NRIP1, OGT, OPTN, PIK3R1,
PLA1A, PLEKHA5, QARS, RPS11, RRAGD, SEMA6A, SERINC5, SERPINA1, SGK1, SLC67A1, SMAD3, SPON2, SPTBN1, SQSTM1, SYNJ2, TNS3, TOMM20, TPP1, VPS13C, XIST, ZKSCAN1, ZNF277

Down-regulated or lower (103):
F3, CDC20, UBE2C, TACC3, TUBA4A, MELK, TOP2A, JPT1, ZWINT, CDKN3, CENPU, KIF20A, AQP1, SRSF3, NCAPG, CHEK2, CDC25A, CKS2, GAL, HOPX, MAD2L1, IGKV4-1, CDK1, FEN1, TRIP13,
SPC25, ID1, ID3, TRMT5, S100A6, HMGB2, LPL, KPNA2, EREG, TPX2, DTL, PTMA, ABCC5, RACGAP1, PTTG1, RAB20, GLIPR1, SFRP1, UBE2S, EMP3, PCNA, TUBB4B, RFC3, BIRC5, CEP55,
STMN1, PNP, TUBB3, TK1, AURKA, TMEM158, ODC1, FABP5, IGKV1-5, SERPINE2, NME1, CD24, RRM2, CCNA2, PLA2G2A, FGFR2, NCAPG2, CDCA8, JCHAIN, COL1A1, H2AX, HAT1, IGFBP5, PCLAF, PBK,
GINS1, BUB1, LTF, GINS2, EZH2, IL13RA2, PRDX4, ASF1B, PLK1, RRM1, TYMS, COL1A2, CCNE2, MALL, MCM6, MCM4, LMNB1, MYBL2, NEK2, DDX39A, IGL, CDC42, TMPO, SUV39H1, MYBL1,
COL3A1, RTN1, CDC6
